Set: CPC003 HA1E 24H-pq 401-10.0
Species: Homo sapiens
Database: Enrichr library LINCS L1000 Chem Pert
Set type: genes differentially expressed after treatment with a drug or compound
Resource: https://clue.io/

Up-regulated or higher (77):
- ACTL7A (actin like 7A)
- AGL (amylo-alpha-1,6-glucosidase and 4-alpha-glucanotransferase)
- AHI1 (Abelson helper integration site 1)
- ALDOA (aldolase, fructose-bisphosphate A)
- ANK1 (ankyrin 1)
- APOE (apolipoprotein E)
- ARHGEF12 (Rho guanine nucleotide exchange factor 12)
- ATP1B1 (ATPase Na+/K+ transporting subunit beta 1)
- BCAR3 (BCAR3 adaptor protein, NSP family member)
- BICD2 (BICD cargo adaptor 2)
- CACNA1H (calcium voltage-gated channel subunit alpha1 H)
- CAD (carbamoyl-phosphate synthetase 2, aspartate transcarbamylase, and dihydroorotase)
- CCDC144A (coiled-coil domain containing 144A)
- CCL25 (C-C motif chemokine ligand 25)
- CDK4 (cyclin dependent kinase 4)
- CEP76 (centrosomal protein 76)
- CHRDL1 (chordin like 1)
- CLEC1B (C-type lectin domain family 1 member B)
- CMAS (cytidine monophosphate N-acetylneuraminic acid synthetase)
- CPD (carboxypeptidase D)
- CSF3R (colony stimulating factor 3 receptor)
- CTF1 (cardiotrophin 1)
- CTSS (cathepsin S)
- CYP2E1 (cytochrome P450 family 2 subfamily E member 1)
- DNMT1 (DNA methyltransferase 1)
- EHD2 (EH domain containing 2)
- EPS15 (epidermal growth factor receptor pathway substrate 15)
- EVI5 (ecotropic viral integration site 5)
- FBXO9 (F-box protein 9)
- FERMT2 (FERM domain containing kindlin 2)
- FOXM1 (forkhead box M1)
- FZD9 (frizzled class receptor 9)
- GRIK1 (glutamate ionotropic receptor kainate type subunit 1)
- HFE (homeostatic iron regulator)
- HMOX1 (heme oxygenase 1)
- HUNK (hormonally up-regulated Neu-associated kinase)
- IGHMBP2 (immunoglobulin mu DNA binding protein 2)
- IPO7 (importin 7)
- ITGBL1 (integrin subunit beta like 1)
- KAZN (kazrin, periplakin interacting protein)
- KDM4B (lysine demethylase 4B)
- KIAA0894
- KRT4 (keratin 4)
- LILRB3 (leukocyte immunoglobulin like receptor B3)
- MAPRE3 (microtubule associated protein RP/EB family member 3)
- MARS1 (methionyl-tRNA synthetase 1)
- MISP (mitotic spindle positioning)
- MYCBP2 (MYC binding protein 2)
- NEMP1 (nuclear envelope integral membrane protein 1)
- NFATC3 (nuclear factor of activated T cells 3)
- NOTCH1 (notch receptor 1)
- NR0B2 (nuclear receptor subfamily 0 group B member 2)
- NR3C1 (nuclear receptor subfamily 3 group C member 1)
- NR4A3 (nuclear receptor subfamily 4 group A member 3)
- NRXN3 (neurexin 3)
- NSUN5 (NOP2/Sun RNA methyltransferase 5)
- NTRK2 (neurotrophic receptor tyrosine kinase 2)
- PCNA (proliferating cell nuclear antigen)
- PDK3 (pyruvate dehydrogenase kinase 3)
- PIH1D1 (PIH1 domain containing 1)
- PPP1CA (protein phosphatase 1 catalytic subunit alpha)
- PRPF4 (pre-mRNA splicing tri-snRNP complex factor PRPF4)
- PRR14 (proline rich 14)
- RAF1 (Raf-1 proto-oncogene, serine/threonine kinase)
- RELB (RELB proto-oncogene, NF-kB subunit)
- RPAIN (RPA interacting protein)
- SNX11 (sorting nexin 11)
- SYTL2 (synaptotagmin like 2)
- TAPBPL (TAP binding protein like)
- TAX1BP1 (Tax1 binding protein 1)
- TBC1D1 (TBC1 domain family member 1)
- TIMP3 (TIMP metallopeptidase inhibitor 3)
- TJAP1 (tight junction associated protein 1)
- UBR7 (ubiquitin protein ligase E3 component n-recognin 7)
- WFDC8 (WAP four-disulfide core domain 8)
- WSB1 (WD repeat and SOCS box containing 1)
- YME1L1 (YME1 like 1 ATPase)

Down-regulated or lower (99):
ABHD5, ACTB, ADAM3A, ADCY2, AFF2, AFM, AGA, AIMP2, AKT1, ANKRA2, ANXA11, AP4E1, ARFRP1, ARHGAP25, ARHGEF2, ARID5B, ASIC2, ASMT, ASMTL-AS1, ATF4, ATP2C1, ATP7A, B4GALT1, BABAM2, BIN1,
BLNK, BLOC1S1, BRD4, BTNL3, BUB1, C11orf71, CACNG4, CACNG5, CADM4, CAMK1G, CCDC59, CCHCR1, CCL18, CD7, CDC14A, CDK5RAP3, CENPS, CEP85, CFLAR, CHL1, CHRNG, CLEC4M, CLSTN1, CMKLR1, COL19A1,
CPNE6, CRHR1, CSN1S1, CSPG5, CTNND1, CYB5B, DEPDC5, DKC1, DNAJC1, DNAJC6, DRAM1, E2F4, EDEM3, EHMT1, EPB41L2, ESRP2, ESRRA, EXT2, HEMK1, HESX1, HFE, HTRA1, ISL1, KCTD5, LDLRAD4,
ME2, NOP14-AS1, NOSIP, NPC1, NTRK2, PPIL2, PPP1R17, PRCP, PTGDR, PTPN1, PUM2, RETREG2, REX1BD, RGS2, RNMT, SBSPON, SLC5A6, SSBP2, STAMBP, TNFRSF4, TSKU, TSPAN3, XBP1, YJU2
